Organism: Homo sapiens
Source: Enrichr library LINCS L1000 Chem Pert
Set type: genes differentially expressed after treatment with a drug or compound
Resource: https://clue.io/

Up-regulated or higher (162):
ABHD4, ACKR3, ADO, AGT, AIF1, AKAP8L, AKIRIN1, ALOX5AP, AREG, ARHGEF3, ATG12, BEX4, BLCAP, BST2, BTG2, CASK, CCL2, CCND2, CD14, CD163, CDC42, CDKN1A, CELF2, CEMIP2, CGRRF1,
CLU, COL18A1, COL4A5, CRABP2, CST3, CSTA, CTSB, CTTN, CXCR4, CYFIP2, DUSP14, DUSP6, EDNRA, ELF4, EPHX1, FCER1G, FDXR, FEZ1, FOLR1, FOXO1, FRS2, FTH1, GAB2, GABARAPL1, GADD45A,
GATA6, GLUL, GOLGA8H, GPR137B, GSN, GSTT1, H1-2, H2AC6, H2BC21, H2BC4, H2BC5, HEATR1, HIC2, HLA-DQA1, HMOX1, HOPX, HS3ST1, HSPB8, IDS, IER5, IFI27, IFITM1, IFNGR1, IGFBP5, IL32,
ILK, ISG15, JADE2, KHDC4, KLK5, LGALS8, LOC728855, LST1, LYN, LYPD1, MAFB, MAP1LC3B, MAPKAPK2, MDM2, MICAL2, MINDY1, MIR22HG, MMP1, MT1E, MT3, MVP, MXRA5, NACC2, NCAM1, NRIP1,
ODAM, OPN3, PALLD, PAM, PEG10, PER2, PLAGL1, PLEKHF2, PMAIP1, POSTN, PPP1R16B, PRSS21, PSTPIP2, QPRT, RAB11FIP1, RAE1, RALGDS, RAMP1, RASSF2, RBP1, REEP1, RIOK3, RIT1, RNASE1, RRAGC,
RSL1D1, RUNX3, S100A2, SCG5, SDC3, SELENOP, SEPTIN4, SESN1, SH3BGRL, SLC30A1, SLC31A2, SOD2, SOX9, SPINK1, SPINK2, SST, STK17A, STX12, STX3, TENT5A, TIGAR, TIMP1, TLE1, TMEM45A, TNFRSF21,
TPP1, TRIM22, TUBB2B, UFM1, VAMP8, WT1, XIST, YTHDF1, ZMAT3, ZNF264, ZNF468, ZNF91

Down-regulated or lower (160):
AARS1, ACLY, ADGRG2, ADGRG6, ADH1B, ADRB2, AGR2, AGTR1, AKAP1, ALG6, ANP32E, ASPM, ASS1, ATP1B1, AURKB, BRCA1, BUB1, C2CD5, CA12, CAV1, CCNA2, CCNB2, CCNE2, CDC20, CDC25A,
CDC25B, CDC6, CDC7, CDCA3, CDH1, CDK1, CDKN3, CENPA, CENPU, CEP15, CEP55, CKAP4, CKS2, CMAHP, COL1A2, COL6A1, CXCL12, DCK, DCN, DDAH1, DEPDC1, DEPTOR, DLGAP5, DNAJC9, DPYSL2,
ECT2, EFEMP1, EMP2, ETV1, EZH2, FANCI, FEN1, FHL1, FKBP11, FXYD2, GALNT7, GINS1, GINS2, GNE, H2AX, H2AZ2, H4C3, HAT1, HJURP, HMGB1, HMGB2, HMMR, HNRNPH3, HOXC6, HPGD,
HSPA8, IGFBP1, IMPA2, JCHAIN, KIF11, KIF15, KIF18B, KIF20A, KIF23, KLF2, KRT15, LEPR, LIMCH1, LMNB1, LUM, LXN, LYSET, MAD2L1, MCAM, MCM10, MCM3, MCM4, MCM7, MET, MKI67,
MLPH, MSH2, MUC5B, MYB, MYC, NBN, NCAPD3, NCAPG, NCAPG2, NDC80, NEK2, NET1, NFIB, NPY, NPY1R, NQO1, NREP, NTS, NUP85, NUP93, NUSAP1, PAN2, PARP2, PBK, PCLAF,
PDS5A, PLA2G2A, PLIN1, PLPP3, PNP, POLE2, PRC1, PRIM1, PSMG1, PSPH, RACGAP1, RFC3, RPL39L, RRM2, SEPHS1, SIK1, SKP2, SLC43A1, SMC2, SMC4, SPDEF, STEAP1, SYNM, TFPI, TIPIN,
TMEM100, TMEM97, TMPO, TOP2A, TSPAN13, UBE2C, VIM, VRK1, YKT6, ZWILCH

Gene list: LJP006 LNCAP 24H-PHA-793887-10
